Gene set: Genes Changed In Trichostatin A Treated STHdhQ111 Vs Control GSE129143
Species: Mus musculus
Database: Enrichr library HDSigDB Mouse 2021
Study: GSE129143
Set type: gene signatures collected for Huntington's disease research
Resource: https://www.hdinhd.org/

Genes (1053):
Abcb10, Abcd2, Abcg2, Abhd17c, Abhd6, Abl2, Ablim1, Ablim2, Ablim3, Abtb2, Acan, Acer2, Acin1, Aco1, Acot1, Acot11, Acp6, Actg1, Actn1, Actn4, Actr3b, Adam22, Adam8, Adamts4, Adgrb2,
Adgrg1, Afap1l1, Aff1, Aff4, Ago2, Ahdc1, Ahnak, Ahnak2, Ajuba, Akr1b7, Akt2, Aldh1l2, Alox12, Amot, Ank2, Ankrd52, Ano1, Ano6, Anxa2, Anxa5, Ap2a2, Apaf1, Apbb2, Apcdd1, Aplp1,
Apmap, Apobr, Arfgap2, Arfgef3, Arhgap1, Arhgap10, Arhgap23, Arhgap28, Arhgap31, Arhgap35, Arhgdib, Arhgef12, Arhgef17, Arhgef18, Arhgef28, Arhgef40, Arid1a, Armcx3, Armcx6, Arnt, Arsk, Asap1, Asns, Asphd2, Asrgl1,
Asxl3, Atf3, Atm, Atp10a, Atp1a3, Atp1b2, Atp2a3, Atp6v1a, Atp6v1b2, Atp6v1f, Atp8a1, Atp8b2, Atraid, Atxn1l, Atxn7l3, Avil, B3gnt9, B4galnt2, B4galt2, Bach1, Bach2, Bag6, Bahcc1, Baiap2, Bche,
Bckdhb, Bcl9l, Bcr, Bex3, Bicd2, Blvrb, Brd2, Btbd10, Btg2, Btn1a1, Btn2a2, Cacna2d1, Cacng7, Cad, Calcrl, Camk1d, Camkk2, Camsap1, Capn2, Cavin1, Cavin4, Cblb, Cbx5, Ccnd2, Ccng1,
Ccnh, Ccpg1, Cd276, Cd302, Cd55, Cdc42ep4, Cdh17, Cdh18, Cdk12, Cdk14, Cdk5r2, Cdk7, Cdkn1a, Cdkn2b, Cds1, Cdsn, Celf1, Celf4, Celsr2, Cep104, Cep126, Cep170, Cfap20dc, Cflar, Chac1,
Chchd10, Chchd6, Chd3, Chmp2b, Chrd, Chrna5, Chst1, Clba1, Clcn5, Clec2l, Clgn, Clip1, Clpb, Clu, Clybl, Cmtm4, Cngb1, Cnih2, Cnot12, Coch, Cog4, Col22a1, Col5a3, Copa, Cpq,
Cr1l, Creb3l2, Creg1, Crem, Crim1, Crkl, Crls1, Cryab, Crybg1, Csad, Csn3, Ctdsp2, Cth, Ctnna1, Ctnnal1, Ctnnd1, Ctsl, Cttn, Cul7, Cxadr, Cyb5r1, Cycs, Cyfip2, Cygb, Cyp26b1,
Cyp27a1, Cyp39a1, Cyp4b1, Cyth3, Dcp1b, Dda1, Ddb1, Ddi2, Ddr1, Ddx23, Ddx46, Ddx6, Dgat1, Dgat2, Dglucy, Dhx16, Dhx37, Diablo, Dip2b, Dixdc1, Dkkl1, Dlc1, Dlg5, Dnmbp, Dnmt1,
Dock1, Dock5, Dok7, Dpp7, Dpy19l1, Dpysl5, Dram1, Drc4, Dstyk, Dtd1, Dtd2, Dubr, Duoxa1, Dusp10, Dusp22, Dusp5, Dync1h1, Ebpl, Ecpas, Eda, Eda2r, Edil3, Eef2k, Eefsec, Efhd1,
Efna3, Efnb2, Egfl7, Egr3, Ehd2, Eif4g1, Elapor1, Elf1, Elovl4, Emc2, Emilin1, Emp1, Enc1, Enkur, Enpp5, Entpd7, Epas1, Epb41l2, Ephb2, Eps8, Eps8l2, Erbb3, Erc2, Ermp1, Ero1b,
Esx1, Etfrf1, Ets1, Etv3, Etv6, Exosc10, Extl1, F5, Faah, Fabp4, Fam131b, Fam131c, Fam13a, Fam167a, Fam168b, Fam169a, Fam171a1, Fam171b, Fam199x, Fam221a, Fam229b, Fam43a, Fam76a, Farp1, Farp2,
Fbln1, Fbn1, Fbn2, Fbxl16, Fbxl18, Fbxo2, Fbxo8, Fcho1, Fetub, Fez1, Fgd3, Flii, Flna, Flnb, Flt4, Fmnl2, Fnbp1, Fosl2, Foxk1, Foxo6, Frmd4b, Frmd5, Frmd6, Frs2, Fsd1,
Fus, Fxr2, Fxyd6, Fyn, Fzd1, Fzd5, G6pc3, Gadd45a, Gadd45b, Galm, Galnt3, Galnt7, Garem2, Garnl3, Gas2l1, Gca, Gcc1, Gcnt1, Gdap1l1, Gfpt1, Ggct, Ggh, Ggt7, Git2, Gjb4,
Glce, Gli3, Glrb, Glrx, Glt8d2, Glyr1, Gmeb1, Gng10, Gng2, Golga3, Golm2, Gpalpp1, Gpm6b, Gpr107, Gpr137b, Gpr137c, Gpr155, Gpr162, Gpr39, Gpr85, Gpsm2, Grb10, Gsdma2, Gsdme, Gsn,
Gstm2, Gstt1, Gtf2i, Gtf3c4, Gtf3c5, Gypc, Hacd4, Hapln4, Hbegf, Hcfc1, Hcfc1r1, Hck, Hcn2, Hdac7, Hdlbp, Hebp2, Hectd1, Hif1an, Hipk2, Hivep1, Hmgn3, Hmgn5, Hnrnpul2, Hoga1, Homer3,
Hopx, Hormad2, Hoxb13, Hpse, Hspb1, Hspb8, Hspg2, Hyal1, Ica1, Iffo2, Ifi27l2b, Ifnar2, Ift57, Igf2, Igf2bp1, Iglon5, Il1rn, Il34, Il6st, Inpp5j, Insl6, Ipmk, Ipo13, Ippk, Iqgap1,
Iqgap2, Irf8, Irs1, Isyna1, Itga10, Itga2, Itga6, Itgb5, Itm2a, Itm2c, Itpripl2, Itsn1, Jade2, Jam3, Jmjd8, Josd1, Jpt2, Kank2, Kank3, Kat6a, Kcnh3, Kcnn3, Kcnt2, Kctd10, Kctd20,
Kdm2a, Kdm3b, Kdm5c, Kdr, Kif13a, Kif1a, Kiz, Klf16, Klf3, Klf7, Klhl11, Klhl21, Klhl22, Klhl29, Klhl36, Klhl7, Klk8, Knstrn, Kpna6, Krtcap2, L1cam, Lad1, Lama2, Lamb3, Lamp1,
Lasp1, Lats2, Lck, Ldlr, Leo1, Lgmn, Lig3, Lima1, Limch1, Lix1l, Lmbr1, Lmln, Lmna, Lpcat4, Lpin1, Lrch1, Lrfn1, Lrig1, Lrp1, Lrp11, Lrp2, Lrp6, Lrrc15, Lrrk1, Luzp1,
Lyplal1, Lzts1, Macf1, Maea, Maf, Mafk, Man2b2, Manba, Map2k7, Map3k3, Map4k4, Map7, Mapk1ip1l, Mapk6, Marchf9, Mast4, Mboat2, Mcam, Mcc, Mcm3ap, Mcm9, Mcub, Mdh2, Med12l, Med13l,
Med25, Med30, Medag, Mef2b, Meis3, Met, Mettl26, Mex3a, Mfap3l, Mgat4a, Mgll, Mgst1, Midn, Mink1, Mitf, Mlf1, Mlst8, Mmp15, Mmp25, Mnt, Mob3a, Mogat2, Morc4, Mospd1, Moxd1,
Mpp3, Mprip, Mpzl1, Msi1, Msl1, Mta2, Mtch2, Mtcl1, Mtcl2, Mtf1, Mtfr2, Mtmr12, Mtmr4, Mturn, Mvp, Mxi1, Myh9, Myo10, Myo18a, Myo1c, Myo1e, Myo7a, Myof, Myrf, N4bp1,
Nab2, Nat8l, Nbl1, Nbn, Ncam1, Ncoa3, Ncor2, Ndrg2, Ndrg4, Ndst1, Nebl, Nek8, Nek9, Nfatc1, Nfil3, Nfix, Nfkb1, Nfkb2, Ngf, Nhlrc2, Niban2, Nicn1, Nipsnap1, Nmnat2, Notch2,
Nova1, Npepps, Npl, Npy1r, Nr1d2, Nr2f2, Nrbp1, Nrip3, Nrk, Nrn1, Nrp2, Nrxn2, Nt5dc3, Nt5e, Nuak1, Nudt4, Numa1, Nus1, Nxf7, Nxn, Nxph4, Ocel1, Ogdhl, Olfm1, Orai2,
Osbpl3, Otud7b, Oxnad1, P3h3, Pacs2, Pafah1b1, Pak2, Papss2, Parm1, Parva, Patj, Pcbp3, Pcdh19, Pcdhb4, Pcdhgc3, Pcgf2, Pdcd6ip, Pde10a, Pde1b, Pdf, Pdia5, Pdpr, Pdzd2, Peak1, Peg10,
Per1, Pex7, Pfn2, Pgap1, Pgd, Phactr4, Phf20, Phka2, Phlda2, Phldb1, Pianp, Pias2, Pik3cb, Pik3r1, Pik3r5, Pip4k2b, Pip5k1c, Pir, Pkhd1l1, Pkia, Pla2g12a, Pla2g4a, Pla2g7, Pla2r1, Plaat3,
Plagl1, Plcd3, Plch1, Plec, Plekha6, Plekhh2, Plekho2, Plpp1, Plppr2, Pls1, Plxnb2, Polr1a, Pomgnt1, Pon2, Ppat, Ppef1, Ppfibp1, Ppm1e, Ppm1j, Ppm1l, Ppp2r5a, Ppp4r1, Ppp4r4, Pptc7, Prcp,
Prdx3, Prdx4, Prdx6, Prokr1, Pros1, Prpsap2, Prrc2b, Prss16, Prxl2a, Ptbp1, Ptcd1, Ptch1, Ptch2, Pter, Ptpn11, Ptpn14, Ptpn21, Ptpn7, Ptprn, Pwwp3b, Pxn, Pycr1, Pygo2, Pyurf, Qpct,
Qsox2, Rab11fip3, Rab11fip5, Rab27a, Rab28, Rab37, Rab39b, Rab3b, Rab3d, Rab43, Rab6b, Rabac1, Rabgef1, Rack1, Radx, Ralgps2, Rap2a, Rapgef1, Rara, Rarg, Rbbp8, Rbfox2, Rbm11, Rbm14, Rbm15b,
Rbms2, Rbpms, Rcn2, Rdh10, Rdh12, Ret, Retsat, Rgma, Rgs10, Rhbdl3, Rhd, Rhof, Rhpn2, Ric1, Rida, Rims2, Rnase4, Rnf128, Rnf130, Rnf141, Rnf169, Rnf40, Rpl28, Rpp40, Rps16,
Rps6ka6, Rragd, Rrp8, Rspo1, Rtl8a, Rtn4rl1, Rtn4rl2, Rubcn, Rufy1, Rundc3a, Rundc3b, Runx1t1, Rxra, S1pr2, Samd1, Samhd1, Saraf, Saxo6, Sbno1, Scaf1, Scamp5, Sec14l1, Sec14l2, Sec16a, Sec31a,
Secisbp2l, Selenom, Selenop, Sema3g, Sema4d, Sema4f, Sema4g, Sepsecs, Septin11, Septin3, Septin4, Septin9, Serpini1, Sertad4, Setd1b, Sfmbt1, Sfxn3, Sfxn4, Sgcb, Sgsm2, Sh3bgrl2, Sh3bp4, Sh3gl1, Sh3gl3, Sh3pxd2a,
Sh3rf1, Sh3tc1, Shank2, Shc1, Sidt2, Sik3, Six1, Six4, Ski, Slc16a2, Slc17a7, Slc20a1, Slc22a17, Slc25a23, Slc25a39, Slc27a3, Slc2a8, Slc30a3, Slc37a1, Slc39a8, Slc46a3, Slc4a8, Slc50a1, Slc52a3, Slc7a11,
Slc7a8, Slc8a2, Smad3, Smarca1, Smarca4, Smarcc1, Smpdl3a, Snhg18, Snrpn, Sntb2, Snx14, Snx9, Socs5, Sorbs3, Sord, Sox9, Sparcl1, Spata6, Spata6l, Specc1, Specc1l, Spen, Spock2, Spon2, Spryd3,
Sptan1, Sqor, Src, Srf, Srgn, Ssh1, St3gal2, St3gal4, Stambpl1, Stard10, Stard13, Stard5, Stat5a, Stat6, Stau2, Stbd1, Steap1, Stk24, Stk39, Stmn2, Strbp, Styk1, Suclg2, Sugp2, Sulf2,
Suox, Susd2, Susd4, Svep1, Svip, Swap70, Syn1, Syne2, Syne3, Syt3, Syt7, Sytl1, Szrd1, Tacc2, Tada2b, Tanc1, Tbc1d13, Tbc1d14, Tbc1d7, Tbl1x, Tcaf2, Tcf24, Tcf7l1, Tcn2, Tctn2,
Tdp1, Tdrkh, Tead3, Tead4, Tfr2, Tgfb3, Tgfbr2, Tgfbr3, Them4, Them6, Thsd1, Tiam2, Tigd2, Timp2, Tjap1, Tjp1, Tjp3, Tlcd4, Tle3, Tln1, Tlr1, Tmbim4, Tmc6, Tmem106c, Tmem117,
Tmem121, Tmem147, Tmem151a, Tmem169, Tmem209, Tmem255a, Tmem260, Tmem37, Tmem38b, Tmem41a, Tmem63a, Tmem74, Tmem9, Tmf1, Tmod2, Tmpo, Tmsb4x, Tmx2, Tnfrsf9, Tnpo1, Tnrc18, Tnrc6c, Tns3, Tomm20, Tpd52l1,
Tpp1, Traf4, Tram2, Trappc10, Trib1, Trib2, Trib3, Trim2, Trim3, Trim32, Trim8, Trio, Trps1, Tspan2, Tspan5, Tspan6, Tspan7, Ttc12, Ttc13, Ttll7, Tubb3, Tubb4a, Tulp4, Tusc3, Tut1,
Tut7, Txlna, Txlng, Txndc16, Tyk2, Uap1, Ube3b, Ube4b, Ubn1, Ubqln2, Ubr5, Ubtf, Uchl1, Ugp2, Ulbp1, Unc5b, Upp1, Usp4, Usp5, Utrn, Vash2, Vasn, Vcl, Vezt, Vgll3,
Vgll4, Vim, Vnn1, Vps26b, Vps37c, Vps72, Wasf2, Wdfy3, Wdr1, Wdr17, Wipf2, Wnk4, Wnt4, Wnt6, Xkr5, Zbtb1, Zbtb7a, Zc3h12a, Zc3h12c, Zc3h7b, Zc4h2, Zdhhc18, Zdhhc2, Zfp36l2, Zfpm1,
Zmiz1, Zmynd11, Zswim4
